Organism: Homo sapiens
Source: Harmonizome dataset Tahoe Therapeutics Tahoe 100M Perturbation Atlas
Set type: drug perturbation
Association: gene-drug perturbation associations by differential expression of gene following drug perturbation
Measurement: gene expression by RNA-seq

Increased expression (100):
- PLEC (plectin)
- MYOF (myoferlin)
- GAPDH (glyceraldehyde-3-phosphate dehydrogenase)
- LOC112694756 (uncharaterized LOC112694756)
- MYH9 (myosin heavy chain 9)
- MT2A (metallothionein 2A)
- TRIO (trio Rho guanine nucleotide exchange factor)
- LMO7 (LIM domain 7)
- ANXA1 (annexin A1)
- RPS6 (ribosomal protein S6)
- TMSB4X (thymosin beta 4 X-linked)
- HMGA2 (high mobility group AT-hook 2)
- AHNAK (AHNAK nucleoprotein)
- ESYT2 (extended synaptotagmin 2)
- APLP2 (amyloid beta precursor like protein 2)
- CLU (clusterin)
- HSP90AB1 (heat shock protein 90 alpha family class B member 1)
- NFATC2 (nuclear factor of activated T cells 2)
- KRT17 (keratin 17)
- CD44 (CD44 molecule (IN blood group))
- SMAD3 (SMAD family member 3)
- FNDC3B (fibronectin type III domain containing 3B)
- RPS8 (ribosomal protein S8)
- MTSS1 (MTSS I-BAR domain containing 1)
- EEF2 (eukaryotic translation elongation factor 2)
- S100A10 (S100 calcium binding protein A10)
- ENO1 (enolase 1)
- MACF1 (microtubule actin crosslinking factor 1)
- KRT6A (keratin 6A)
- GPRC5A (G protein-coupled receptor class C group 5 member A)
- RPL3 (ribosomal protein L3)
- HIVEP2 (HIVEP zinc finger 2)
- TPT1 (tumor protein, translationally-controlled 1)
- HSP90B1 (heat shock protein 90 beta family member 1)
- EZR (ezrin)
- RPL19 (ribosomal protein L19)
- RPL37 (ribosomal protein L37)
- TGM2 (transglutaminase 2)
- RPS4X (ribosomal protein S4 X-linked)
- RPLP2 (ribosomal protein lateral stalk subunit P2)
- TOP1 (DNA topoisomerase I)
- RPS12 (ribosomal protein S12)
- RPL23 (ribosomal protein L23)
- FLNA (filamin A)
- BCAR3 (BCAR3 adaptor protein, NSP family member)
- NAP1L1 (nucleosome assembly protein 1 like 1)
- LMNA (lamin A/C)
- DST (dystonin)
- HSPA8 (heat shock protein family A (Hsp70) member 8)
- TMSB10 (thymosin beta 10)
- ZSWIM6 (zinc finger SWIM-type containing 6)
- STC1 (stanniocalcin 1)
- ABL2 (ABL proto-oncogene 2, non-receptor tyrosine kinase)
- RPL11 (ribosomal protein L11)
- HERC4 (HECT and RLD domain containing E3 ubiquitin protein ligase 4)
- DSCAM (DS cell adhesion molecule)
- AKAP13 (A-kinase anchoring protein 13)
- RPL8 (ribosomal protein L8)
- MAP4K4 (mitogen-activated protein kinase kinase kinase kinase 4)
- RPL5 (ribosomal protein L5)
- CAV1 (caveolin 1)
- MBNL2 (muscleblind like splicing regulator 2)
- RPLP1 (ribosomal protein lateral stalk subunit P1)
- DOCK5 (dedicator of cytokinesis 5)
- RPS3 (ribosomal protein S3)
- SPTBN1 (spectrin beta, non-erythrocytic 1)
- RPS24 (ribosomal protein S24)
- ITGA6 (integrin subunit alpha 6)
- CTNNA1 (catenin alpha 1)
- RPS25 (ribosomal protein S25)
- H1-0 (H1.0 linker histone)
- NFAT5 (nuclear factor of activated T cells 5)
- TPR (translocated promoter region, nuclear basket protein)
- INTS6 (integrator complex subunit 6)
- UBC (ubiquitin C)
- EIF1 (eukaryotic translation initiation factor 1)
- APP (amyloid beta precursor protein)
- RPL7A (ribosomal protein L7a)
- RPS11 (ribosomal protein S11)
- DSTN (destrin, actin depolymerizing factor)
- BARX2 (BARX homeobox 2)
- ASPH (aspartate beta-hydroxylase)
- LAMC1 (laminin subunit gamma 1)
- HSPA9 (heat shock protein family A (Hsp70) member 9)
- RPS27 (ribosomal protein S27)
- YBX1 (Y-box binding protein 1)
- TKT (transketolase)
- RPS19 (ribosomal protein S19)
- UBE2H (ubiquitin conjugating enzyme E2 H)
- ARRDC3 (arrestin domain containing 3)
- KLF5 (KLF transcription factor 5)
- PGK1 (phosphoglycerate kinase 1)
- ITCH (itchy E3 ubiquitin protein ligase)
- ANGPTL4 (angiopoietin like 4)
- RPS13 (ribosomal protein S13)
- RPS17 (ribosomal protein S17)
- TXNIP (thioredoxin interacting protein)
- ARHGAP21 (Rho GTPase activating protein 21)
- CEMIP (cell migration inducing hyaluronidase 1)
- ANKRD11 (ankyrin repeat domain 11)

Decreased expression (100):
TIMP3 IL1RAPL1 DPYD SULF1 ST3GAL6 CD55 PODXL PALM2AKAP2 ZEB1 ABI3BP SLC35F3 C4BPB MECOM HSPG2 FOSL1 ADAMTS6 BCL2L1 SAMD9 EGR1 IGF2 PHLDB2 UTRN FUT8 DDX60L DSG2
LAMC2 NEK7 PTHLH MEF2A SYN3 ARPC2 THBD DUSP5 NDRG1 CDH11 ABCA1 HTR1F OXR1 RAB7A BLCAP CNTNAP3 MEIS2 IFI44L HDAC9 ZMYND8 PDGFA SOX7 TPM4 CDCP1 SLCO1B3
CDC42BPA RAI1 PTGIS PPARG SLCO3A1 LAMB3 AGMO DPYSL2 CEACAM1 RAP1B RIGI PTPRB FER PTPRE SMCHD1 MBOAT2 CDK6 LRP1B SAMD9L RHEB IRF1 PDLIM5 DENND2C TTC28 SOX5
CDR2 ADAMTS16 TMEM41B ZNFX1 PLSCR1 STAT1 NANOS3 YWHAZ CPM PCDH9 RHOJ MAML2 KDSR CD9 PDGFB HMGA1 ARHGAP26 WARS1 NECTIN2 DGKB KLF13 MX2 CLIC4 CDC42 SMURF1

Gene set: Lidocaine (hydrochloride)_Hs 766T
Lidocaine (hydrochloride) perturbation in Hs 766T cell line (Tahoe Therapeutics)
